CPC007 HA1E 6H-BRD-K58214070-10.0
Homo sapiens, Enrichr library LINCS L1000 Chem Pert

Set type: genes differentially expressed after treatment with a drug or compound
Resource: https://clue.io/

Up-regulated or higher (160):
AASS, ABCA4, ADCYAP1, ADH5, AK2, AKAP8L, ANKRA2, ANKRD12, AP2S1, APBA1, APOE, APOO, AQP1, ARF6, ARFGAP1, ARHGAP19, ARHGAP33, ARHGAP35, ARHGEF3, ARID1A, ARL6IP1, ARMC1, ATAD2, ATP11A, ATP1A1,
ATP6V0E1, AURKB, AVP, BBX, BCLAF1, BIRC2, BNC2, BSPRY, C11orf71, C5, CACNA1G, CACNG4, CACNG5, CALCRL, CARMIL1, CCDC59, CCL25, CCR9, CD40, CD44, CD6, CD81, CDV3, CENPC, CEP76,
CETN1, CFH, CHRNA9, CIZ1, CLDN7, CLTA, COL1A1, COPZ2, CPD, CPN1, CRKL, CTBP1, CTF1, DCAF11, DCTN5, DDX52, DERA, DGCR11, DHRS12, DICER1, DMTN, DPM2, DUSP5, DVL1, DYNC1LI1,
EDA, EDNRB, EGFR, EIF1AX, EIF3A, EML3, EN1, EP300, EPOR, ERG, ERGIC3, ESR1, FAIM, FAM168B, FBL, FBLN1, FBXL12, FBXL6, FLJ42627, GAPDH, GLP2R, GNAI3, GPC1, GPR107, GPR22,
GRN, GTF2H3, GTPBP1, GUCY1B1, GUCY1B2, GYS1, HCG4B, HCRT, HEMK1, HNF1A, HNF4G, HOMER2, HSP90B1, HSPH1, IGHM, ILK, IRS4, JPT2, KNL1, LAP3, LOXL1, MAPK1IP1L, MELK, NKAPD1, NOTCH1,
NREP, OR10H2, PAGR1, PAX4, PHGDH, PHKA1, PKP3, PLCE1, POLD4, POU5F1P4, PPM1G, PRCP, PSMA2, PSMB8, PTK2B, PTMA, PTPRF, REG1CP, RHOV, SIRT3, SLC35A1, STIMATE, TAF4, TFDP1, TFPI,
TLCD3A, TMEM97, TRIM13, UBE2C, UTP14A, UTP25, VWA7, YME1L1, ZC3H7B, ZNF586

Down-regulated or lower (93):
NOS2, USP6NL, ATP2C1, EIF2B1, PPP2R5D, CCL18, C10orf95, CNOT4, EHMT1, SLF2, ASS1, LHCGR, ENPP1, TXNL4B, ARSJ, STAT5B, IFNW1, MAPKAPK2, CYP2A7, GABPB1, ARNT, ARHGAP25, CMA1, PLA2G15, DTX2,
BHMT2, NRIP1, ATN1, BCL6, ALDH9A1, HAND2, BCAT1, KRT31, CHML, FCGBP, AUP1, DHRS9, EGFR, CCNC, ARL1, SKIC2, FOXO1, GNRHR, SIRAL2, ALDOA, CTSE, EXOC2, FEZ2, IL16, APBA2,
GNPAT, ATXN1, RECK, CLEC1B, CLEC2B, TMEM230, ASAH1, TP53BP1, NOTCH2, B4GALT7, HLA-DRA, PLEKHH3, BBS4, FGA, CAMLG, DPP6, CTAG2, H2BC5, PDE4DIP, FKBP4, COL6A1, CCN2, CABIN1, GMFB, KARS1,
AICDA, FAM234B, DEGS1, DICER1, INPP1, PIN1, GABRR2, APMAP, DDX3X, ATP6V0C, DOCK6, NUS1P3, EVA1B, TSKU, ATF6, CCL5, CDC14B, ATP6V1D
